Gene set: Rapamycin_HS-578T
Species: Homo sapiens
Database: Harmonizome dataset Tahoe Therapeutics Tahoe 100M Perturbation Atlas
Description: Rapamycin perturbation in HS-578T cell line (Tahoe Therapeutics)
Set type: drug perturbation
Association: gene-drug perturbation associations by differential expression of gene following drug perturbation
Measurement: gene expression by RNA-seq

Increased expression (100):
- VEGFA (vascular endothelial growth factor A)
- SPOCK1 (SPARC (osteonectin), cwcv and kazal like domains proteoglycan 1)
- NDRG1 (N-myc downstream regulated 1)
- TRIO (trio Rho guanine nucleotide exchange factor)
- CXCL8 (C-X-C motif chemokine ligand 8)
- COL6A3 (collagen type VI alpha 3 chain)
- CADM1 (cell adhesion molecule 1)
- EEF2 (eukaryotic translation elongation factor 2)
- NAV2 (neuron navigator 2)
- HIVEP2 (HIVEP zinc finger 2)
- FNDC3B (fibronectin type III domain containing 3B)
- KCNMA1 (potassium calcium-activated channel subfamily M alpha 1)
- GBE1 (1,4-alpha-glucan branching enzyme 1)
- JARID2 (jumonji and AT-rich interaction domain containing 2)
- CDH13 (cadherin 13)
- NALF1 (NALCN channel auxiliary factor 1)
- EGFR (epidermal growth factor receptor)
- HSP90AB1 (heat shock protein 90 alpha family class B member 1)
- MYH9 (myosin heavy chain 9)
- PPP1R15A (protein phosphatase 1 regulatory subunit 15A)
- PLEC (plectin)
- MYO10 (myosin X)
- FLNA (filamin A)
- COL6A1 (collagen type VI alpha 1 chain)
- RUNX1 (RUNX family transcription factor 1)
- SOD2 (superoxide dismutase 2)
- MSN (moesin)
- FNIP1 (folliculin interacting protein 1)
- HDAC9 (histone deacetylase 9)
- GFPT2 (glutamine--fructose-6-phosphate transaminase 2)
- FMNL2 (formin like 2)
- CMIP (c-Maf inducing protein)
- BNIP3L (BCL2 interacting protein 3 like)
- GOLGB1 (golgin B1)
- KTN1 (kinectin 1)
- SFPQ (splicing factor proline and glutamine rich)
- GOLGA4 (golgin A4)
- HSP90AA1 (heat shock protein 90 alpha family class A member 1)
- SQSTM1 (sequestosome 1)
- HILPDA (hypoxia inducible lipid droplet associated)
- PCBP2 (poly(rC) binding protein 2)
- NOTCH2 (notch receptor 2)
- ESYT2 (extended synaptotagmin 2)
- PGM3 (phosphoglucomutase 3)
- ST3GAL1 (ST3 beta-galactoside alpha-2,3-sialyltransferase 1)
- FTH1 (ferritin heavy chain 1)
- TNS1 (tensin 1)
- BHLHE40 (basic helix-loop-helix family member e40)
- GRB10 (growth factor receptor bound protein 10)
- IMMP2L (inner mitochondrial membrane peptidase subunit 2)
- NAV1 (neuron navigator 1)
- SHB (SH2 domain containing adaptor protein B)
- MMAB (metabolism of cobalamin associated B)
- FBXO32 (F-box protein 32)
- ZMIZ1 (zinc finger MIZ-type containing 1)
- EEF1A1 (eukaryotic translation elongation factor 1 alpha 1)
- ZNF292 (zinc finger protein 292)
- PTK2 (protein tyrosine kinase 2)
- TNFAIP3 (TNF alpha induced protein 3)
- NAMPT (nicotinamide phosphoribosyltransferase)
- STC2 (stanniocalcin 2)
- NCOR2 (nuclear receptor corepressor 2)
- ITPR3 (inositol 1,4,5-trisphosphate receptor type 3)
- MACF1 (microtubule actin crosslinking factor 1)
- NEDD4L (NEDD4 like E3 ubiquitin protein ligase)
- TNIP1 (TNFAIP3 interacting protein 1)
- HSPA9 (heat shock protein family A (Hsp70) member 9)
- EEF1G (eukaryotic translation elongation factor 1 gamma)
- MTSS1 (MTSS I-BAR domain containing 1)
- ARRDC3 (arrestin domain containing 3)
- KDM7A (lysine demethylase 7A)
- RND3 (Rho family GTPase 3)
- AKAP12 (A-kinase anchoring protein 12)
- ZSWIM6 (zinc finger SWIM-type containing 6)
- HSPA8 (heat shock protein family A (Hsp70) member 8)
- SMAD3 (SMAD family member 3)
- COL7A1 (collagen type VII alpha 1 chain)
- RASA2 (RAS p21 protein activator 2)
- PPP3CC (protein phosphatase 3 catalytic subunit gamma)
- UBA6 (ubiquitin like modifier activating enzyme 6)
- P4HB (prolyl 4-hydroxylase subunit beta)
- COL5A1 (collagen type V alpha 1 chain)
- DSPP (dentin sialophosphoprotein)
- UBE2E2 (ubiquitin conjugating enzyme E2 E2)
- HNRNPDL (heterogeneous nuclear ribonucleoprotein D like)
- MED15 (mediator complex subunit 15)
- IL6 (interleukin 6)
- ATXN1 (ataxin 1)
- EFNA5 (ephrin A5)
- RPS12 (ribosomal protein S12)
- ADM (adrenomedullin)
- SPTBN1 (spectrin beta, non-erythrocytic 1)
- DOCK5 (dedicator of cytokinesis 5)
- CCNY (cyclin Y)
- MSI2 (musashi RNA binding protein 2)
- RBMS3 (RNA binding motif single stranded interacting protein 3)
- DDIT4 (DNA damage inducible transcript 4)
- OSBPL8 (oxysterol binding protein like 8)
- DOCK7 (dedicator of cytokinesis 7)
- ANXA5 (annexin A5)

Decreased expression (100):
- COL1A1 (collagen type I alpha 1 chain)
- GAPDH (glyceraldehyde-3-phosphate dehydrogenase)
- COL1A2 (collagen type I alpha 2 chain)
- VIM (vimentin)
- HSPA5 (heat shock protein family A (Hsp70) member 5)
- PSD3 (pleckstrin and Sec7 domain containing 3)
- IGFBP3 (insulin like growth factor binding protein 3)
- TMSB10 (thymosin beta 10)
- TIMP3 (TIMP metallopeptidase inhibitor 3)
- CD44 (CD44 molecule (IN blood group))
- EXT1 (exostosin glycosyltransferase 1)
- FBN1 (fibrillin 1)
- LOX (lysyl oxidase)
- HMGA2 (high mobility group AT-hook 2)
- WWTR1 (WW domain containing transcription regulator 1)
- DPYD (dihydropyrimidine dehydrogenase)
- MT2A (metallothionein 2A)
- RRBP1 (ribosome binding protein 1)
- PALLD (palladin, cytoskeletal associated protein)
- TFPI (tissue factor pathway inhibitor)
- MAP1B (microtubule associated protein 1B)
- GLIS3 (GLIS family zinc finger 3)
- ASPH (aspartate beta-hydroxylase)
- TRPS1 (transcriptional repressor GATA binding 1)
- OSMR (oncostatin M receptor)
- CAVIN1 (caveolae associated protein 1)
- LDHA (lactate dehydrogenase A)
- AHNAK (AHNAK nucleoprotein)
- MARCKS (myristoylated alanine rich protein kinase C substrate)
- LTBP1 (latent transforming growth factor beta binding protein 1)
- P4HA2 (prolyl 4-hydroxylase subunit alpha 2)
- IGFBP7 (insulin like growth factor binding protein 7)
- MBNL1 (muscleblind like splicing regulator 1)
- CANX (calnexin)
- LGALS1 (galectin 1)
- LMAN1 (lectin, mannose binding 1)
- VCL (vinculin)
- HLA-B (major histocompatibility complex, class I, B)
- CALD1 (caldesmon 1)
- TM4SF1 (transmembrane 4 L six family member 1)
- RAD21 (RAD21 cohesin complex component)
- NREP (neuronal regeneration related protein)
- LOC112694756 (uncharaterized LOC112694756)
- STC1 (stanniocalcin 1)
- SEMA5A (semaphorin 5A)
- EBF1 (EBF transcription factor 1)
- ZC3HAV1 (zinc finger CCCH-type containing, antiviral 1)
- CALU (calumenin)
- FN1 (fibronectin 1)
- DPYSL3 (dihydropyrimidinase like 3)
- S100A6 (S100 calcium binding protein A6)
- VCAN (versican)
- YWHAZ (tyrosine 3-monooxygenase/tryptophan 5-monooxygenase activation protein zeta)
- MT1X (metallothionein 1X)
- DCBLD2 (discoidin, CUB and LCCL domain containing 2)
- TMEM158 (transmembrane protein 158)
- PIEZO2 (piezo type mechanosensitive ion channel component 2)
- FTL (ferritin light chain)
- PAPPA (pappalysin 1)
- KLF6 (KLF transcription factor 6)
- ACTG1 (actin gamma 1)
- ADAMTS6 (ADAM metallopeptidase with thrombospondin type 1 motif 6)
- PDE4D (phosphodiesterase 4D)
- ZBTB20 (zinc finger and BTB domain containing 20)
- ANXA2 (annexin A2)
- ALCAM (activated leukocyte cell adhesion molecule)
- RIGI (RNA sensor RIG-I)
- ERRFI1 (ERBB receptor feedback inhibitor 1)
- SQLE (squalene epoxidase)
- ANKRD28 (ankyrin repeat domain 28)
- EIF1 (eukaryotic translation initiation factor 1)
- ITGA2 (integrin subunit alpha 2)
- LAMC1 (laminin subunit gamma 1)
- BZW1 (basic leucine zipper and W2 domains 1)
- RPL35A (ribosomal protein L35a)
- GNB1 (G protein subunit beta 1)
- PLOD2 (procollagen-lysine,2-oxoglutarate 5-dioxygenase 2)
- NKAIN3 (sodium/potassium transporting ATPase interacting 3)
- CALM1 (calmodulin 1)
- PDLIM5 (PDZ and LIM domain 5)
- CAV1 (caveolin 1)
- FSTL1 (follistatin like 1)
- TPI1 (triosephosphate isomerase 1)
- IFI6 (interferon alpha inducible protein 6)
- NF1 (neurofibromin 1)
- HDLBP (high density lipoprotein binding protein)
- RSU1 (Ras suppressor protein 1)
- TIMP1 (TIMP metallopeptidase inhibitor 1)
- POSTN (periostin)
- SLC5A3 (solute carrier family 5 member 3)
- ARL6IP1 (ARL6 interacting reticulophagy regulator 1)
- SAMD9 (sterile alpha motif domain containing 9)
- ARHGAP29 (Rho GTPase activating protein 29)
- PARP14 (poly(ADP-ribose) polymerase family member 14)
- PRSS23 (serine protease 23)
- PTMA (prothymosin alpha)
- S100A10 (S100 calcium binding protein A10)
- TPM4 (tropomyosin 4)
- LIMA1 (LIM domain and actin binding 1)
- MICAL2 (microtubule associated monooxygenase, calponin and LIM domain containing 2)
